# CLU

Organism: Homo sapiens
Source: Harmonizome dataset LINCS L1000 CMAP CRISPR Knockout Consensus Signatures
Set type: gene perturbation
Association: gene-gene associations by differential expression of gene A following perturbation of gene B
Measurement: gene expression by L1000 assay

clusterin. The protein encoded by this gene is a secreted chaperone that can under some stress conditions also be found in the cell cytosol. It has been suggested to be involved in several basic biological events such as cell death, tumor progression, and neurodegenerative disorders. Alternate splicing results in both coding and non-coding variants.[provided by RefSeq, May 2011] (NCBI Entrez Gene Database, 1191)

Increased expression (249):
ZNF589, SIRT3, AGR2, CASP10, SFRP1, AKR1C3, TBX3, GSTM3, PTPRN2, SCG5, AOC1, GREB1, CXCL11, TFF3, LOXL1, PRKAR2B, OLFM4, CPE, SLC7A8, DPYSL3, WT1, TYMS, SLC38A1, HEPH, ID1,
SORD, TM4SF1, PDGFC, PPP1R13B, NTRK2, MSANTD2, CTSZ, DMTF1, LRP8, NBPF10, LRRC17, MTMR11, MT1E, CPVL, SCUBE2, MICAL2, OGN, ABAT, ARG2, PRSS3, SUCLG2, RASA4, SNX1, CSGALNACT1, ANK2,
ANXA4, TIMP1, ELAPOR1, MET, GNG11, ABCC4, COMP, RPIA, ADIRF, CDH17, BIK, CYBRD1, MT1M, SCGB1D2, SNAI2, TFF1, GALNT10, COL14A1, TPSAB1, ECI2, COL1A2, TLR4, CFD, ALOX15B, SLC25A24,
GOLGA8A, PILRB, GMPR, ZSCAN18, VEGFC, CDC42EP3, F13A1, COL6A3, MAPKAPK5, LGALS4, SEMA3C, SLC16A1, IKZF1, ARMCX2, ADO, GATA2, SLC25A13, DKK3, STC2, NECTIN3, FBN1, MDK, OGT, HOXA10, SULT1C2,
NMU, PRDX2, CCNG2, SYT1, G0S2, SRC, VWF, CLIC3, TMEM106B, PLAT, PCNA, CPB1, TMEM106C, GBP2, SI, CST3, RNASE1, SLC16A4, TBL1XR1, CDKN2A, MECOM, NAAA, XIC, ADAMDEC1, PUS7,
S100A6, RGS5, ZNF532, NKTR, NEDD4, GIMAP6, IL1R1, IFRD2, ACP3, CLC, ZWINT, DYNLT1, DLX5, SLC7A1, CHIT1, CCL8, ANXA1, BASP1, CLIC5, KRAS, MYBL1, SQOR, NID2, PHACTR2, ALDH1A1,
NAP1L3, RC3H2, COL4A5, FUT8, BAG2, ENPP1, VNN1, CYRIA, WLS, PCP4, CLCA1, DUOX2, GOLM1, CEP15, SUSD5, PTGIS, EIF1AY, AREG, NDNF, NOTCH2, XK, ADRA2A, PTCH1, TAF1D, CXCL10,
MN1, RHOBTB3, EGR3, TSPAN8, PAK1IP1, MYOF, IL13RA2, F2RL1, NOVA1, GUSB, NAV3, DCK, CUX1, SFRP4, TMEM126B, GLS, SLCO4A1, BLTP1, ERLIN2, COLEC12, ANPEP, FABP1, FOXO4, ZMIZ1, SPATA20,
RBM47, ADGRL2, HHEX, KLK2, PPA2, KANK1, IGF1, PLAU, FHL1, TCF4, RGS13, NIPSNAP2, AMIGO2, IGFBP5, PPIC, MARCKSL1, ID4, SLC26A3, ASXL2, DEFA5, ENC1, APLP2, FUCA1, CILP, HNMT,
FGD6, MS4A4A, RPS6KA2, E2F2, HK2, BCAT2, DIO2, DNMBP, MYB, HPSE, TXNDC9, ENTREP1, CTSK, CSRP3, DOCK9, RIN2, FABP4, TSPAN7, CXCL9, IRS1, TGFBR2, TPD52, RPS6KA5, SGPP1

Decreased expression (250):
AQP3, PROM1, S100A8, LTF, PRR7, F3, PLK1, F12, HEY1, IGFBP2, CRYAB, FABP7, CYP4B1, LBH, MCOLN1, EIF5A, ADGRG6, SLPI, CYB5A, CSTA, TUBB2A, FGG, TMED9, TFRC, PRUNE2,
TMEM45A, KLF6, RNH1, EMX2, ENO2, DNAJC7, KRT13, TNFAIP3, HSPB1, GNAS, KRT7, DHDDS, BBOX1, COG7, PUF60, DIPK1A, EEF1A2, MUC16, SDC1, ELF3, GAS1, CSRP2, SPOCK2, CXCL5, NNMT,
APOC2, COL9A3, KHDRBS3, GABRP, DEFB1, PLK2, DEPP1, S100A7, LIMCH1, CALML5, CYB5R2, MREG, RFC2, CXADR, PECR, GRB14, TRIM29, NDRG2, SEPTIN9, PDLIM2, CIAO3, KMO, SFTPC, IKBKE, RGS1,
RAI14, YBX3, SLC4A1, PLPP2, SIX2, CHP1, FMO3, CHST1, CNR1, SEC13, CEMIP, PLEKHB1, S100A9, A2M, KRT19, POU2AF1, FGB, MAL, SLC6A8, CXCL8, COBL, U2AF1, TDO2, LMCD1, PPP1R1A,
SPAG6, RETREG1, KAZN, ASPN, MOXD1, RPS9, TEX10, ISOC2, PLIN3, METRN, TPM4, PRPS1, PITX1, ATF3, ABCA3, RELN, MMP7, CST6, MIA, IL2RG, PERP, VTN, L1CAM, DDIT4, GPM6B,
FOXC1, NCKAP1L, FCN3, BPIFA1, C3, RARRES2, KRT10, HIGD2A, MARCO, EIF2S3, EPB41L1, BHMT, ADM, SLC2A3, SPCS3, SLC2A1, CENPBD2P, PPP1R15A, TCTN2, CARHSP1, TEAD4, BCAP31, PACSIN3, CARMIL1, BCAS3,
FLNA, CFAP20, ABHD17A, ADH1B, RGS3, SREBF1, TINAGL1, KRT23, ACTA2, SDF2L1, RAPSN, PSCA, MSLN, INA, TBX2, RRAGD, ACTN1, MUC5B, SMARCD2, PON3, SLC47A1, PITPNC1, TUBA1A, HAMP, SERPINB9,
SPRY4, CASP2, RSL1D1, CNP, ATP6V0C, PPP1R3C, SORBS3, EYA2, OPHN1, TUBA4B, GTPBP8, LITAF, CAMK2N1, APLP1, CYP27A1, SFTPD, TESC, PLEKHA1, COX7A1, SEMA3F, SAA4, NDRG4, RIPK4, HYAL1, MMP10,
ALDH3B1, LCP1, SRPRB, AK4, SLC25A6, TBXA2R, FOXG1, SSR3, HLA-DQA1, PODXL, FSCN1, BAMBI, TMBIM6, ADAMTSL3, DHRS7, PPID, ZNF331, GGA2, HSPA6, TPPP3, TAC1, PARD3, SLC17A9, CHST4, RASSF1,
MYDGF, EHBP1, SCNN1B, C4BPA, HNRNPL, SERPINA3, RGCC, ELOVL2, FUS, SLC6A14, DPH5, SNAP25, SLC31A1, ABHD6, MT3, PRAME, ALDH1L1, HOMER2, USP36, ATP5MC2, BSG, CTSD, LIG1, WFDC2, AQP9

Link: https://ncbi.nlm.nih.gov/gene/1191
